# EGR1 KO MOUSE GSE16974 CREEDSID GENE 553 DOWN

Organism: Mus musculus (genes given as human orthologs)
Source: ChEA3 benchmark signatures
Content: genes that go down after a single transcription factor is knocked out, knocked down or overexpressed (GEO study)

Genes (296):
GLUL, CHTOP, CHGB, HSPA8, SERINC1, ATP2B1, R3HDM2, TOMM20, YWHAE, ATRAID, YWHAG, FAU, RPS24, RNPS1, BHLHE22, HNRNPM, HMGB1, CALM2, CCDC136, POLR2L, ATP5MC3, COX5A, OAZ1, DHX15, MALAT1,
RPS21, GABARAP, RAB6A, TTR, IVNS1ABP, SHISA4, RPS28, CELF4, HNRNPA2B1, CANX, RAB3A, CHSY1, TFAP2B, CNBP, PSAP, MARCKS, SRSF1, PTGES3, ADIPOR1, LRIT1, ICE1, FTH1, SV2B, YWHAQ, PCBP1,
RBM7, HNRNPU, NR4A1, COXFA4, SELENOK, WDR1, PABPN1, TSPYL1, EIF1, CLU, LUC7L3, CRYGS, MACROH2A1, XBP1, APLP2, TMED2, CALM1, PKM, RPLP0, SLC25A4, CDKN1B, TOB2, RPS10, ATP6V0C, HK1,
RBP1, CSDE1, SCG2, GNB1, PLEKHB1, EID1, DYNLL2, FLCN, NEUROD4, MAPRE2, BEX1, SOS2, HNRNPK, RPL17, NR2F1, CNGB1, HARS1, RHOT2, PCSK1N, AMY1A, TSPYL4, ITGB8, ATP1B3, ATP1B2, CCN2,
ATP6AP2, HSP90AA1, CRYBB2, FBXL16, PDE6G, CALM3, SNAP25, CACYBP, CBX3, ELOVL4, COL6A1, COL9A1, ENO2, HNRNPH3, RAB5A, SLC6A1, ACO2, GNB3, SGK1, ATP5F1B, NREP, NDUFA1, HSPA1B, HNRNPDL, ACIN1,
EEF1B2, GABRR1, STK35, STK25, APLP1, IL5, RCN2, EIF4A2, HMGN1, MAPRE3, LDHA, LRRC58, MANF, PSMB7, STRIP2, HSPA5, PCDHB9, TOB1, RPLP1, EEF1A2, RPL38, ARL6IP1, ICMT, PTMA, FKBP8,
TUBA1B, APPL2, DUSP4, ATP5PD, LENG8, NDN, USP33, SNX17, CRYGB, RBM3, GRIA2, HNRNPH2, SFPQ, ACSL3, CLSTN1, KCNJ14, CRYAA, ATP1B1, NUDT3, SEPTIN7, MREG, PTPRN, PNISR, PACSIN1, OGT,
PSIP1, LGALSL, DDX17, WBP2, KLHL9, ZCCHC18, BTF3, HSPH1, PSMC4, ZBTB18, MATR3, SYP, PGRMC1, WSB1, PODXL2, DUS3L, RAN, GPM6A, EPM2AIP1, GLRB, COX6C, CCNDBP1, OPN1SW, CKB, CADPS,
MAT2A, DDX3X, RPS9, YTHDC1, SLC25A22, PPP1CB, SLC17A7, PFN1, SBK1, NPTN, CAMK2B, EIF1B, ACTB, SV2A, TSPOAP1, FBXO11, RPS2, KHDRBS3, PCBP4, TUBB2A, MTCH1, CPE, H3-3A, CLK1, RPLP2,
YBX3, TUBA1A, CTSD, CACNA2D3, H2AZ1, RPS13, GNB2, HSP90B1, AGPAT3, MORF4L2, NDRG2, PFKM, BTG1, RPL41, SYNPR, SRSF3, SKP1, NDFIP1, PRPH2, FOS, GUCY1B1, CITED2, SNHG11, NDUFC1, GAD1,
ELOVL2, TPI1, YWHAH, ATP5PB, CRYAB, HNRNPH1, PRDX6, CBX6, RPS29, RGR, RPS27A, MFF, SPOCK2, TSPAN13, MEG3, DNAJA1, NDUFB6, CCNI, GNG13, EEF1A1, SYT4, EIF5A, RPL13A, BTBD10, CRYBA1,
CREBZF, DVL1, TUSC3, TRNP1, NDRG4, ATP1A3, ERO1A, HSP90AB1, VAMP2, PTGDS, NAP1L5, SF3B1, MAGED1, CLTC, ITM2B, CRY1, RSRP1, PCP2, HMGN3, DDX5, ROGDI
